Organism: Homo sapiens
Source: Harmonizome dataset Tahoe Therapeutics Tahoe 100M Perturbation Atlas
Set type: drug perturbation
Association: gene-drug perturbation associations by differential expression of gene following drug perturbation
Measurement: gene expression by RNA-seq

Increased expression (100):
- HERC4 (HECT and RLD domain containing E3 ubiquitin protein ligase 4)
- DSCAM (DS cell adhesion molecule)
- LMO7 (LIM domain 7)
- USP34 (ubiquitin specific peptidase 34)
- PDE4D (phosphodiesterase 4D)
- MYO1E (myosin IE)
- PPP6R3 (protein phosphatase 6 regulatory subunit 3)
- ZC3HAV1 (zinc finger CCCH-type containing, antiviral 1)
- CD55 (CD55 molecule (Cromer blood group))
- SLC5A3 (solute carrier family 5 member 3)
- ARID4B (AT-rich interaction domain 4B)
- SBF2 (SET binding factor 2)
- SQSTM1 (sequestosome 1)
- FBXO11 (F-box protein 11)
- EXT1 (exostosin glycosyltransferase 1)
- AHNAK (AHNAK nucleoprotein)
- FNIP1 (folliculin interacting protein 1)
- TAS2R14 (taste 2 receptor member 14)
- EEF2 (eukaryotic translation elongation factor 2)
- DSPP (dentin sialophosphoprotein)
- MED13L (mediator complex subunit 13L)
- SMURF1 (SMAD specific E3 ubiquitin protein ligase 1)
- SYNE2 (spectrin repeat containing nuclear envelope protein 2)
- RAB7A (RAB7A, member RAS oncogene family)
- ERC1 (ELKS/RAB6-interacting/CAST family member 1)
- PNISR (PNN interacting serine and arginine rich protein)
- PMEPA1 (prostate transmembrane protein, androgen induced 1)
- KMT2E (lysine methyltransferase 2E (inactive))
- ARFGEF2 (ARF guanine nucleotide exchange factor 2)
- FUS (FUS DNA/RNA binding protein)
- SPTBN1 (spectrin beta, non-erythrocytic 1)
- ZNF292 (zinc finger protein 292)
- TXNIP (thioredoxin interacting protein)
- ARID1B (AT-rich interaction domain 1B)
- PPP3CA (protein phosphatase 3 catalytic subunit alpha)
- SPAG9 (sperm associated antigen 9)
- TRIO (trio Rho guanine nucleotide exchange factor)
- ANKRD17 (ankyrin repeat domain 17)
- TCF7L2 (transcription factor 7 like 2)
- EPS8 (EGFR pathway substrate 8, signaling adaptor)
- ASH1L (ASH1 like histone lysine methyltransferase)
- SLTM (SAFB like transcription modulator)
- RBM39 (RNA binding motif protein 39)
- KDM7A (lysine demethylase 7A)
- EGFR (epidermal growth factor receptor)
- ARIH1 (ariadne RBR E3 ubiquitin protein ligase 1)
- ATXN1 (ataxin 1)
- STK24 (serine/threonine kinase 24)
- ARHGAP5 (Rho GTPase activating protein 5)
- KMT2C (lysine methyltransferase 2C)
- CSNK1A1 (casein kinase 1 alpha 1)
- NFAT5 (nuclear factor of activated T cells 5)
- RPL11 (ribosomal protein L11)
- RAB2A (RAB2A, member RAS oncogene family)
- PITPNC1 (phosphatidylinositol transfer protein cytoplasmic 1)
- GPBP1 (GC-rich promoter binding protein 1)
- VCL (vinculin)
- KIF5B (kinesin family member 5B)
- CDC73 (cell division cycle 73)
- MORF4L2 (mortality factor 4 like 2)
- JMJD1C (jumonji domain containing 1C)
- DCBLD2 (discoidin, CUB and LCCL domain containing 2)
- YWHAE (tyrosine 3-monooxygenase/tryptophan 5-monooxygenase activation protein epsilon)
- AP3S1 (adaptor related protein complex 3 subunit sigma 1)
- ZSWIM6 (zinc finger SWIM-type containing 6)
- PPP1R12A (protein phosphatase 1 regulatory subunit 12A)
- RPS6 (ribosomal protein S6)
- LRCH1 (leucine rich repeats and calponin homology domain containing 1)
- ADAM10 (ADAM metallopeptidase domain 10)
- MYCBP2 (MYC binding protein 2)
- KTN1 (kinectin 1)
- TPR (translocated promoter region, nuclear basket protein)
- MPHOSPH8 (M-phase phosphoprotein 8)
- NCOR1 (nuclear receptor corepressor 1)
- FTH1 (ferritin heavy chain 1)
- KANSL1 (KAT8 regulatory NSL complex subunit 1)
- MMAB (metabolism of cobalamin associated B)
- CDK13 (cyclin dependent kinase 13)
- SLC38A2 (solute carrier family 38 member 2)
- SP100 (SP100 nuclear body protein)
- ANKRD11 (ankyrin repeat domain 11)
- VMP1 (vacuole membrane protein 1)
- HNRNPH1 (heterogeneous nuclear ribonucleoprotein H1)
- CALR (calreticulin)
- SLC38A1 (solute carrier family 38 member 1)
- SPDYA (speedy/RINGO cell cycle regulator family member A)
- MAML2 (mastermind like transcriptional coactivator 2)
- ITGB1 (integrin subunit beta 1)
- RBM25 (RNA binding motif protein 25)
- YWHAZ (tyrosine 3-monooxygenase/tryptophan 5-monooxygenase activation protein zeta)
- KDM3A (lysine demethylase 3A)
- ARHGAP26 (Rho GTPase activating protein 26)
- PRKCA (protein kinase C alpha)
- TSC22D2 (TSC22 domain family member 2)
- GOLGB1 (golgin B1)
- MATR3 (matrin 3)
- NPM1 (nucleophosmin 1)
- MAP4K4 (mitogen-activated protein kinase kinase kinase kinase 4)
- PRELID2 (PRELI domain containing 2)
- RPL26 (ribosomal protein L26)

Decreased expression (100):
- GAPDH (glyceraldehyde-3-phosphate dehydrogenase)
- TMSB10 (thymosin beta 10)
- VIM (vimentin)
- ERO1A (endoplasmic reticulum oxidoreductase 1 alpha)
- NDRG1 (N-myc downstream regulated 1)
- FNDC3B (fibronectin type III domain containing 3B)
- FTL (ferritin light chain)
- ELL2 (elongation factor for RNA polymerase II 2)
- NAMPT (nicotinamide phosphoribosyltransferase)
- HSP90B1 (heat shock protein 90 beta family member 1)
- TPT1 (tumor protein, translationally-controlled 1)
- P4HA1 (prolyl 4-hydroxylase subunit alpha 1)
- PLOD2 (procollagen-lysine,2-oxoglutarate 5-dioxygenase 2)
- SERPINE1 (serpin family E member 1)
- EFNA5 (ephrin A5)
- PTMA (prothymosin alpha)
- MT2A (metallothionein 2A)
- IGFBP3 (insulin like growth factor binding protein 3)
- FLNB (filamin B)
- GPRC5A (G protein-coupled receptor class C group 5 member A)
- MYO10 (myosin X)
- RPL32 (ribosomal protein L32)
- FN1 (fibronectin 1)
- FAM13A (family with sequence similarity 13 member A)
- CNOT2 (CCR4-NOT transcription complex subunit 2)
- GBE1 (1,4-alpha-glucan branching enzyme 1)
- RPS13 (ribosomal protein S13)
- RPL15 (ribosomal protein L15)
- RPL35A (ribosomal protein L35a)
- RPL23 (ribosomal protein L23)
- CXCL8 (C-X-C motif chemokine ligand 8)
- ACTG1 (actin gamma 1)
- RPLP0 (ribosomal protein lateral stalk subunit P0)
- DDX56 (DEAD-box helicase 56)
- ALCAM (activated leukocyte cell adhesion molecule)
- HSPA5 (heat shock protein family A (Hsp70) member 5)
- PDIA3 (protein disulfide isomerase family A member 3)
- EIF1 (eukaryotic translation initiation factor 1)
- S100A10 (S100 calcium binding protein A10)
- ANXA2 (annexin A2)
- RPS19 (ribosomal protein S19)
- CDKAL1 (CDKAL1 threonylcarbamoyladenosine tRNA methylthiotransferase)
- ZBTB20 (zinc finger and BTB domain containing 20)
- HDAC9 (histone deacetylase 9)
- CANX (calnexin)
- RPL12 (ribosomal protein L12)
- MTDH (metadherin)
- RICTOR (RPTOR independent companion of MTOR complex 2)
- CDH13 (cadherin 13)
- GARS1 (glycyl-tRNA synthetase 1)
- WSB1 (WD repeat and SOCS box containing 1)
- RPS16 (ribosomal protein S16)
- HOOK2 (hook microtubule tethering protein 2)
- RRBP1 (ribosome binding protein 1)
- PABPC1 (poly(A) binding protein cytoplasmic 1)
- IMMP2L (inner mitochondrial membrane peptidase subunit 2)
- OGA (O-GlcNAcase)
- RAD51B (RAD51 paralog B)
- RPL7A (ribosomal protein L7a)
- RPL34 (ribosomal protein L34)
- GNPDA1 (glucosamine-6-phosphate deaminase 1)
- PDE8A (phosphodiesterase 8A)
- BAZ2B (bromodomain adjacent to zinc finger domain 2B)
- SRRM2 (serine/arginine repetitive matrix 2)
- TM9SF3 (transmembrane 9 superfamily member 3)
- HNRNPC (heterogeneous nuclear ribonucleoprotein C)
- YAP1 (Yes1 associated transcriptional regulator)
- FHIT (fragile histidine triad diadenosine triphosphatase)
- ERC2 (ELKS/RAB6-interacting/CAST family member 2)
- CCNI (cyclin I)
- RPL37 (ribosomal protein L37)
- PTPN12 (protein tyrosine phosphatase non-receptor type 12)
- BPTF (bromodomain PHD finger transcription factor)
- RPL31 (ribosomal protein L31)
- SCD (stearoyl-CoA desaturase)
- RPS3 (ribosomal protein S3)
- AFF4 (ALF transcription elongation factor 4)
- BIRC6 (baculoviral IAP repeat containing 6)
- LDHA (lactate dehydrogenase A)
- LAMC2 (laminin subunit gamma 2)
- LAMA4 (laminin subunit alpha 4)
- ENO1 (enolase 1)
- RPL36 (ribosomal protein L36)
- CD44 (CD44 molecule (IN blood group))
- CHD9 (chromodomain helicase DNA binding protein 9)
- AKAP13 (A-kinase anchoring protein 13)
- SIPA1L3 (signal induced proliferation associated 1 like 3)
- RBPJ (recombination signal binding protein for immunoglobulin kappa J region)
- DDX1 (DEAD-box helicase 1)
- HELZ (helicase with zinc finger)
- RTN4 (reticulon 4)
- FNDC3A (fibronectin type III domain containing 3A)
- CTNNB1 (catenin beta 1)
- RPS14 (ribosomal protein S14)
- ITGA2 (integrin subunit alpha 2)
- SEMA3A (semaphorin 3A)
- PARD3 (par-3 family cell polarity regulator)
- ANKRD12 (ankyrin repeat domain 12)
- MED13 (mediator complex subunit 13)
- POTEF (POTE ankyrin domain family member F)

Gene list: GSK1059615_NCI-H596
GSK1059615 perturbation in NCI-H596 cell line (Tahoe Therapeutics)
